Organism: Homo sapiens
Source: Enrichr library Kinase Perturbations from GEO
Set type: genes differentially expressed after knockdown, knockout, mutation or overexpression of the named gene
Resource: http://www.ncbi.nlm.nih.gov/geo/

Up-regulated or higher (300):
ABAT, ABCA2, ABCB8, ABHD2, ABHD5, ACTR10, ADAM10, ADAM15, ADCK2, ADH7, AFG1L, AFTPH, AKAP10, ALB, ALG8, ALLC, AMOT, ANAPC4, AP3D1, APLP2, ARAF, ARHGAP15, ARHGEF9, ARK2N, ATN1,
ATP6V0B, ATP6V1E2, B3GAT1, BAIAP2, BRPF1, BTG1, BTK, C11orf65, C15orf61, C16orf95, C19orf12, C8orf74, CA5B, CACNB2, CAMTA2, CBX2, CDC5L, CDK5RAP2, CDK6, CHD6, CHPT1, CKLF, CLDN10, CLPP, COG1,
COMMD3-BMI1, CP, CPNE5, CTNNA1, CTSA, CXCL2, CYLD, DAB2, DACT2, DDX17, DLG1, DOK1, DPY19L3, DVL2, EHD4, EIF2A, EIF2B2, ENTPD5, EPHA1, EPHB1, EPRS1, ESRRB, EXOSC2, EXT1, EXT2,
FAM234A, FBXL12, FBXL15, FBXO39, FETUB, FEZ1, FLOT1, FTSJ3, GARNL3, GEMIN5, GFRA4, GGA3, GGN, GINS3, GJB3, GNG13, GNS, GPAA1, GPC6, GPR180, GRK6, GSC, GTF2A1L, GTPBP1, HDAC4,
HDIP1, HERC3, HIC2, HK1, HNF4G, HTRA3, IKZF5, INTU, IRF3, IRF7, ITFG1, ITGB4, ITLN1, IWS1, JAG2, JUP, KATNA1, KBTBD4, KCNIP2, LACTB, LARP4, LHFPL4, LIN7A, LRCH1, LSG1,
LUC7L, LY6G5B, LY75, MAD1L1, MAEL, MAGIX, MAP2K4, MAP3K8, MAP4K4, MAPK3, MAPK8IP1, MAT2A, MATCAP1, MCUB, MED14, MFAP3, MGST3, MID1IP1, MMAB, MOSPD2, MRC2, MRPL36, MRPS12, MSH6, MTHFSD,
MTPN, MYH14, MYL3, MYO1F, NECTIN3, NGEF, NHEJ1, NKG7, NLN, NOL3, NR1H4, NR2E1, NRXN1, NT5DC2, NTRK2, NUDT19, NUP93, NUTF2, NXPH3, OCEL1, P2RY2, PAFAH1B2, PAICS, PANK1, PARK7,
PBX1, PEDS1, PGLS, PHC1, PHKA1, PI4K2A, PIAS2, PIK3C2A, PILRB, PLPP2, PLXNB3, PNLIPRP2, PNPLA6, POLR2E, PPFIA2, PPM1H, PPP1CB, PPP1R1A, PPP1R1B, PPP1R9A, PRKRA, PRM3, PRMT7, PRODH2, PRR18,
PSMF1, PSMG1, PTCD2, PTPRC, PTPRU, PURG, QPCTL, RAB10, RAB11FIP3, RAB3D, RASSF3, RBKS, RBMS1, RCOR2, RGS4, RHOB, RND2, RNF144A, RNF38, ROBO4, RUNX3, SACM1L, SARS1, SCN5A, SCNM1,
SEPHS1, SEPSECS, SFT2D3, SHKBP1, SLA, SLC29A1, SLC35A3, SLC39A4, SLC6A9, SLC7A4, SLC9A1, SPG7, SPHK1, SPSB3, SRA1, SSU72, ST3GAL1, STARD7, STK10, STMN4, STX3, SUGT1, TAF9, TAFAZZIN, TBPL1,
TCEA3, TEAD4, TES, TEX55, TICAM2, TLK1, TMEM106B, TMEM11, TMEM176B, TMEM65, TMEM67, TNFRSF11A, TNFSF10, TPR, TRAF3IP3, TRAF5, TRAPPC14, TREH, TRIM3, TRIM41, TROAP, TRPM2, TSR2, TTLL10, TTYH1,
TXNDC5, UBE2R2, UPF3A, UROC1, USP26, USP9X, UTF1, UTS2R, VAMP2, VPS37C, WAPL, WDR54, WDR74, WEE1, WIPI2, WIZ, XRCC2, ZBTB35, ZDHHC9, ZFYVE27, ZNF644, ZNF710, ZNF775, ZRANB3, ZSCAN12

Down-regulated or lower (300):
SFXN4 ANKRD42 REM1 CUL1 SUSD4 TMED4 TK2 CACNA1D C4orf36 PFN3 GADD45A SST PYCR3 PHYHIPL STK38L WDR7 CRK PCSK7 KCNJ8 C17orf75 FOXK2 MYO10 STX8 NOS2 MCM6
AKR1E2 ROCK2 FHIT NIT2 AFM DNAAF19 UBE2D1 SMARCC1 DNAJC7 ERP27 ATXN2L MAPKAPK2 CSPG5 PGM2 PGM2L1 IQCH SNRK TRIP12 DENND2A TNFRSF13B CTXN1 EXOSC1 TMC7 RGS19 SLTM
UBE2D3 PTPN7 CLSTN1 ARTN RAB3IL1 RHEB TBC1D8 SGF29 PLSCR3 PAIP2B ETV4 HMG20B SYNGR2 EXOSC8 ZNRF4 DPEP3 IL17RA FAS NR5A1 LOC728637 FHL5 EBF3 TAF10 SLC27A5 UBAP1
FOXRED1 DLK1 SLC22A5 GLS AP3B1 PHTF2 GTPBP10 COX6A1 SREBF2 RDH5 MTRF1L RNMT EFHD1 TLE3 DYRK1B LMBRD1 SENP3 CFAP68 GK2 DCTN6 ARNT2 STON2 KCMF1 CPLX3 FYN
POLDIP2 SLC12A9 GBF1 IGSF8 HTR7 IRF8 MCPH1 TERF2IP SUSD6 SLC6A6 NDUFAB1 NCAPD2 HDHD2 NCK1 FRMD4A GIMAP4 SMARCC2 IMMT EHD1 ZAR1 CHEK2 CHMP7 SQOR C1orf53 MOAP1
CNKSR1 SCARF2 HOMEZ MAN1A2 CDK7 MRPS7 TREM2 RAB17 TEX101 BIN3 SNX25 SETD4 GATAD2B LRP2 ZFPL1 C20orf96 TTYH2 FOXI1 PKP4 LCN8 UPF2 KIAA0753 SAA2-SAA4 PHB1 TINF2
SIRT4 ADAM30 ACSBG2 PLCG1 GPAM VKORC1 THSD1 CAPZB GGPS1 LRIG1 UMOD FOXD1 CCNA1 SEPTIN14 TST CCDC60 CA14 CD109 ADAMTSL2 COL25A1 GGH CCR6 OPLAH ATP13A2 AMMECR1
UQCRC2 CHRDL1 FAT3 DEGS2 ZNF277 IVD XTBD1 KNDC1 MAIP1 KIF21A STIM2 EFCAB3 TMEM160 RIOK1 EXOC1 PLVAP IER5L GPX5 RND1 XYLT2 GNG4 SLC22A2 CMTM2 FBXL3 CLPTM1
HLA-E ALDH7A1 STX6 RPS6KA1 GRAP SMAD6 LYSMD1 DUSP13B SS18 PPP2R5E HSPA1L FBXO42 TEX44 FGF1 SLC4A7 IFT81 TMED1 RGS14 CFAP184 NDRG1 EDEM1 IL2 TMEM38A TTF2 DUSP22
DUSP8 ST8SIA5 ATP6V0A4 COBL SLC25A29 YES1 CCT6B STAC2 VRK3 ST14 PHACTR1 MED27 C1QL1 MED22 DUS1L LONP1 NUDT18 ECE1 SLC45A4 SLC25A25 KLC4 RASGRP3 HAAO DCAKD SPZ1
CZIB RABAC1 NKX2-6 RLIG1 SPA17 KDR ADGRL3 MMAA DUSP11 VASN MBD3L1 SNTG1 SLC2A6 TNF CATSPER4 BIRC2 SLC6A13 PARD3 LCP2 NCAPH2 RAB22A LANCL1 MARK2 IL13RA1 HOXD9
RASGRF1 TMEM91 C1QA LARP6 WFDC2 HEY2 CD8A RERE ATXN3 CNMD UXT TCP11L2 ARIH2 CNTFR PLA2G4B UBE2F VPS13A RETSAT NDUFS3 SH2D6 TXNDC12 GET3 B4GALT6 FGF14 SHQ1

Gene list: ERBB2_knockdown_233_GSE8373
Study: GSE8373
